# KLHL31

Organism: Homo sapiens
Source: CM4AI KOLF21J CRISPRi Gene Perturbation Atlas, Harmonizome

Up-regulated genes (209):
ABCA9, ADAD1, AKR1C2, ALDH3B1, ALOX15, APOA1, ASCL1, BMP4, BMP5, C10orf90, C16orf78, C1orf87, C7, CACNG1, CARD9, CBX7, CCDC154, CCDC87, CCNO, CD68, CEACAM16, CEBPE, CES4A, CETP, CFAP119,
CFAP299, CLRN1, CMTM2, COL20A1, COX18, CXorf65, CYP1A1, CYP1A2, DCAKD, DGKQ, DMRTA2, DNAJC21, DNAJC5G, DOK2, ERAS, EVL, EVPLL, EXOC3L4, F9, FKBP1C, FLII, FOXP3, GALNT15, GALNT9, GATA1,
GC, GCOM1, GDF7, GIMAP2, GJA1, GJA3, GJA5, GK3, GLIPR1L2, GLOD5, GLUD2, GMNN, GNRHR, GPR22, GPR62, H1-6, H2AC1, H4C5, HCRT, HMGN1, HSD11B1, HSF2BP, HUS1B, ICAM5, IFT46,
IRX4, LCAT, LCN12, LCNL1, LDHAL6B, LDOC1, LENG8, LOX, LRRC15, MAB21L3, MAPK8IP2, MEIKIN, MEIOB, MITF, MRLN, MROH5, MRPS31, MS4A13, MS4A4A, MTFR1L, MUC20, MUC5B, MYOM2, MYOM3, NANOS2,
NDE1, NDP, NDST3, NDUFA6, NGB, NHS, NOTUM, NOXA1, NPIPA7, NPIPB15, NR1I3, NRSN1, NSG2, NUTM2B, NXPH4, NYX, OASL, OCM2, OLIG1, OR1B1, OR2L3, OR52N2, OTUB1, PA2G4, PAX5,
PCDHB14, PCDHGA12, PCDHGB3, PDYN, PECAM1, PEX12, PGC, PICALM, PJA2, PLAAT2, PLPPR2, POF1B, PRXL2C, PSMC6, PTGER1, PTTG2, PVRIG, PYHIN1, QRFP, RABGGTA, RBP4, RGL2, RHOJ, RLF, RNF113B,
RS1, RSPH14, RTL5, S100A1, SAMD11, SCARB1, SCEL, SCML4, SDSL, SETSIP, SHE, SIAH3, SIM1, SLAMF1, SLC22A25, SLC35G5, SLC39A12, SLC7A9, SND1, SPDEF, SPMIP2, SPMIP9, ST3GAL3, STEAP4, STK26,
STRIT1, TEKT2, TEX12, TEX19, TGM3, THSD8, TM4SF1, TMEM175, TMEM266, TMEM81, TOM1, TPPP, TPPP2, TPSD1, TRAF5, TREML2, TRIM50, TRIM60, TSSK6, TUBB1, TXNL1, TYR, UBE2NL, UMOD, UPK3B,
WDR89, WFIKKN2, WHAMM, WNT7A, XRN2, ZCCHC8, ZNF503, ZNF728, ZNF75D
